# CPC006 HA1E 24H-dorsomorphin dihydrochloride-10.0

Organism: Homo sapiens
Source: Enrichr library LINCS L1000 Chem Pert
Set type: genes differentially expressed after treatment with a drug or compound
Resource: https://clue.io/

Up-regulated or higher (173):
ABCB9 ABHD6 ACAA2 ACO2 ADAMTSL3 ADH5 ADRA1A AHCYL2 ALDH3A1 AMPH APOO ASB4 ATP2B1 BATF BAZ1B BIK BMP7 BTBD8 C1QA C2orf68 C6orf62 CA4 CALM3 CAPZB CASP10
CBFA2T2 CCL25 CCND2 CD101 CH25H CHERP CIZ1 CLCN4 CLCN7 CLOCK CLTA CMAS COL1A1 CPNE6 CPOX CRB1 DCSTAMP DDX27 DICER1 DIMT1 DIPK2B DPF2 DTNA DTNB EFR3B
EHD2 EI24 EP400 EPHX2 EPS15 EPS8L1 ETS2 FAM234B FN1 FOSL2 FOXM1 FOXN1 FSCN1 GAPDH GOLGB1 GPATCH8 GZMB HAVCR1 HINT1 HSP90B1 HSPG2 HSPH1 HUNK HUS1 IDS
IDUA IGFBP6 IGHM IGSF9B IL12A IL13RA1 IL16 IL17RC INF2 INHBA INO80B INPP5B INSL6 INVS ITGA10 ITGA2B ITGB4 ITPK1 ITSN1 JAK1 JAK3 KAT6A KCNF1 KDM4A KLHL26
KRIT1 LILRA2 LILRB3 LMO4 LMX1B LOC100499177 LOC440434 LSM14A MAB21L1 MACF1 MAGEA8 MARS1 MCTP1 MRM2 MRPL24 NAXD NEU2 NPAS1 NPEPL1 NPHS1 NPM1 NPRL3 NR0B1 NR0B2 NR3C1
NR4A3 NRXN3 OAS1 OSBPL7 PATJ PCSK2 PDLIM4 PGAP3 PNP PRAF2 PRAMEF11 PREPL PRNP PSG3 PSG9 PSMD10 PTGES PTK2B PTMA RAB3GAP1 RAD50 RBFOX1 RHOV RNF34 RPAIN
SIGLEC8 SOS2 SPICE1 SPR STUM SULT1E1 SUMO2 SYNE2 SYNRG TADA3 TANK TAPBPL TBC1D1 TGFBR1 TRIM13 VAMP2 WASHC3 WSB1 ZNF780B ZNF821 ZNF83 ZSCAN32 ZWINT

Down-regulated or lower (144):
- ABCC3 (ATP binding cassette subfamily C member 3)
- ABCC6 (ATP binding cassette subfamily C member 6)
- ABHD2 (abhydrolase domain containing 2, acylglycerol lipase)
- ABHD5 (abhydrolase domain containing 5, lysophosphatidic acid acyltransferase)
- ACOX1 (acyl-CoA oxidase 1)
- ADARB1 (adenosine deaminase RNA specific B1)
- ADCY2 (adenylate cyclase 2)
- ADM (adrenomedullin)
- AGA (aspartylglucosaminidase)
- AICDA (activation induced cytidine deaminase)
- AKR1C1 (aldo-keto reductase family 1 member C1)
- ALDH3B1 (aldehyde dehydrogenase 3 family member B1)
- ALG6 (ALG6 alpha-1,3-glucosyltransferase)
- AMOT (angiomotin)
- APPBP2 (amyloid beta precursor protein binding protein 2)
- ARF1 (ARF GTPase 1)
- ARHGAP25 (Rho GTPase activating protein 25)
- ARHGAP33 (Rho GTPase activating protein 33)
- ARID5B (AT-rich interaction domain 5B)
- ARMC9 (armadillo repeat containing 9)
- ASS1 (argininosuccinate synthase 1)
- ATF7IP (activating transcription factor 7 interacting protein)
- BABAM2 (BRISC and BRCA1 A complex member 2)
- BCLAF1 (BCL2 associated transcription factor 1)
- BID (BH3 interacting domain death agonist)
- BLVRA (biliverdin reductase A)
- BLZF1 (basic leucine zipper nuclear factor 1)
- BMI1 (BMI1 proto-oncogene, polycomb ring finger)
- BMP15 (bone morphogenetic protein 15)
- BTBD7 (BTB domain containing 7)
- BUB1 (BUB1 mitotic checkpoint serine/threonine kinase)
- CACNA1I (calcium voltage-gated channel subunit alpha1 I)
- CADM3 (cell adhesion molecule 3)
- CADM4 (cell adhesion molecule 4)
- CALM3 (calmodulin 3)
- CARD10 (caspase recruitment domain family member 10)
- CARTPT (CART prepropeptide)
- CASP2 (caspase 2)
- CCNF (cyclin F)
- CCZ1 (CCZ1 vacuolar protein trafficking and biogenesis associated)
- CD36 (CD36 molecule (CD36 blood group))
- CD7 (CD7 molecule)
- CDC20 (cell division cycle 20)
- CDC6 (cell division cycle 6)
- CDK13 (cyclin dependent kinase 13)
- CDX4 (caudal type homeobox 4)
- CEBPB (CCAAT enhancer binding protein beta)
- CEP72 (centrosomal protein 72)
- CERS2 (ceramide synthase 2)
- CHD7 (chromodomain helicase DNA binding protein 7)
- CHRNA4 (cholinergic receptor nicotinic alpha 4 subunit)
- CLUL1 (clusterin like 1)
- CNTNAP1 (contactin associated protein 1)
- COASY (Coenzyme A synthase)
- COL2A1 (collagen type II alpha 1 chain)
- COPZ2 (coat protein complex I subunit zeta 2)
- CUL4A (cullin 4A)
- CYP17A1 (cytochrome P450 family 17 subfamily A member 1)
- CYP4B1 (cytochrome P450 family 4 subfamily B member 1)
- DAXX (death domain associated protein)
- DCHS1 (dachsous cadherin-related 1)
- DDR1 (discoidin domain receptor tyrosine kinase 1)
- DNAJC12 (DnaJ heat shock protein family (Hsp40) member C12)
- DOK2 (docking protein 2)
- DPYD (dihydropyrimidine dehydrogenase)
- DSCR4 (Down syndrome critical region 4)
- EGOT (eosinophil granule ontogeny transcript)
- EGR4 (early growth response 4)
- EIF4A1 (eukaryotic translation initiation factor 4A1)
- EPS8L2 (EPS8 signaling adaptor L2)
- ERBIN (erbb2 interacting protein)
- ETNK1 (ethanolamine kinase 1)
- EVA1B (eva-1 homolog B)
- FGA (fibrinogen alpha chain)
- FGF2 (fibroblast growth factor 2)
- FGFR2 (fibroblast growth factor receptor 2)
- FN1 (fibronectin 1)
- FOXJ1 (forkhead box J1)
- FOXO1 (forkhead box O1)
- FOXO4 (forkhead box O4)
- FPR1 (formyl peptide receptor 1)
- GABBR1 (gamma-aminobutyric acid type B receptor subunit 1)
- GALR3 (galanin receptor 3)
- GAP43 (growth associated protein 43)
- GDI2 (GDP dissociation inhibitor 2)
- GET1 (guided entry of tail-anchored proteins factor 1)
- GNA11 (G protein subunit alpha 11)
- GNAT1 (G protein subunit alpha transducin 1)
- GPATCH4 (G-patch domain containing 4 (gene/pseudogene))
- GPRC5B (G protein-coupled receptor class C group 5 member B)
- GRM4 (glutamate metabotropic receptor 4)
- GTF2E2 (general transcription factor IIE subunit 2)
- GUK1 (guanylate kinase 1)
- GZMK (granzyme K)
- H2BC8 (H2B clustered histone 8)
- H3C11 (H3 clustered histone 11)
- HBB (hemoglobin subunit beta)
- IGFBP1 (insulin like growth factor binding protein 1)
- KIAA0509
- KIAA0753 (KIAA0753)
- KIFBP (kinesin family binding protein)
- LYRM1 (LYR motif containing 1)
- MNAT1 (MNAT1 component of CDK activating kinase)
- NENF (neudesin neurotrophic factor)
- NOLC1 (nucleolar and coiled-body phosphoprotein 1)
- NRIP1 (nuclear receptor interacting protein 1)
- NT5DC2 (5'-nucleotidase domain containing 2)
- NUP133 (nucleoporin 133)
- OXA1L (OXA1L mitochondrial inner membrane insertase)
- OXSM (3-oxoacyl-ACP synthase, mitochondrial)
- PACSIN3 (protein kinase C and casein kinase substrate in neurons 3)
- PARP2 (poly(ADP-ribose) polymerase 2)
- PIGB (phosphatidylinositol glycan anchor biosynthesis class B)
- PLA2G15 (phospholipase A2 group XV)
- PLEKHJ1 (pleckstrin homology domain containing J1)
- POP4 (POP4 ribonuclease P/MRP subunit)
- PRKACA (protein kinase cAMP-activated catalytic subunit alpha)
- PRKACB (protein kinase cAMP-activated catalytic subunit beta)
- PRR5 (proline rich 5)
- PTPN1 (protein tyrosine phosphatase non-receptor type 1)
- PUM2 (pumilio RNA binding family member 2)
- PXN (paxillin)
- REX1BD (required for excision 1-B domain containing)
- RPS6KA1 (ribosomal protein S6 kinase A1)
- SGCB (sarcoglycan beta)
- SGF29 (SAGA complex associated factor 29)
- SHB (SH2 domain containing adaptor protein B)
- SKP1 (S-phase kinase associated protein 1)
- SNHG20 (small nucleolar RNA host gene 20)
- SOX11 (SRY-box transcription factor 11)
- SPAG7 (sperm associated antigen 7)
- STIP1 (stress induced phosphoprotein 1)
- STK25 (serine/threonine kinase 25)
- THAP11 (THAP domain containing 11)
- TMED10 (transmembrane p24 trafficking protein 10)
- TNFRSF21 (TNF receptor superfamily member 21)
- TOR1A (torsin family 1 member A)
- TPM1 (tropomyosin 1)
- TRAM2 (translocation associated membrane protein 2)
- UBE3C (ubiquitin protein ligase E3C)
- UFM1 (ubiquitin fold modifier 1)
- VPS28 (VPS28 subunit of ESCRT-I)
- WDR83OS (WD repeat domain 83 opposite strand)
- ZMYM2 (zinc finger MYM-type containing 2)
